# CPC019 HEPG2 6H-BRD-K31706415-10.0

Organism: Homo sapiens
Source: Enrichr library LINCS L1000 Chem Pert
Set type: genes differentially expressed after treatment with a drug or compound
Resource: https://clue.io/

Up-regulated or higher (86):
ADH5, ADRA2B, AKR1B1, ANP32A, AP2S1, ARHGAP35, ARID4A, ATP11A, ATP2B3, ATP6V1C1, AVP, BCKDK, BCL10, BCLAF1, BCR, BFSP1, BLVRB, C11orf71, C5, CA14, CACNG4, CACNG5, CALU, CARMIL1, CCKBR,
CCL25, CCR9, CD244, CELF3, CEP76, CHRNA9, COQ8A, CPD, CSN1S1, CSN2, CTBP1, CYLD, CYP51A1, DHRS12, DKK3, DPYSL3, EDA, EGFR, EIF2S2, EN1, ESR1, FAM149B1, FBXL12, FDFT1, FERRY3,
FFAR3, GJD2, GLP2R, GPR22, GTF2E2, HCFC2, HEMK1, HNF4G, HNRNPA3, HSD17B11, IL13RA1, JPT2, KIF5C, KLHL26, LAP3, LEPR, MKNK1, MNAT1, NABP1, NUDT21, NUSAP1, PAN2, PAX4, PLCE1, PRCP,
PRKAG2, PYCR1, RAC2, SH3BP5, SLC5A6, SMNDC1, STAT1, STUB1, TAX1BP1, UBTD1, UTP14A

Down-regulated or lower (36):
ACOT7, ADAM23, ASB1, ATP6V0E1, ATP8B2, CALCRL, CALM1, CDC14B, CHIC2, CHL1, CHN2, CLSTN1, CTSD, DNAH3, ESR1, GATA2, GNRHR, HOXD10, ITGA2B, KAT8, KAZN, KBTBD11, MAP3K7, MLN, NCK2,
NQO2, NR0B1, NRAS, PLXNB2, PMS2P5, PPP1R7, PTMA, STAT3, UBR5, YWHAE, ZNF443
